PA-824
Homo sapiens, Enrichr library LINCS L1000 Chem Pert Consensus Sigs

Set type: genes differentially expressed after treatment with a drug or compound
Resource: https://maayanlab.cloud/sigcom-lincs/#/Download

Up-regulated or higher (247):
A2M, ABCC3, ACP2, ACYP2, ADAMDEC1, ADAT1, ADH1C, ADH5, AGL, AIMP1, AKR1B1, AMIGO2, ANO10, ANPEP, AOC1, APIP, AQP3, ASCL1, ASF1A, ASS1, ATP5MC1, BAD, BASP1, BEX1, BEX3,
BEX4, C3, CA2, CANT1, CASP1, CCL8, CCNB2, CD59, CDH6, CDS1, CEMIP, CENPX, CEP57, CES3, CFH, CGA, CHGA, CHGB, CHI3L1, CHI3L2, CHKA, CHL1, CHN2, CHST2, CLCA1,
CMTR1, CNIH1, COL2A1, CPS1, CRBN, CXCL14, DCTPP1, DDX3Y, DEFA4, DEFA5, DEFA6, DNAJA3, DNAJB6, DNAJC24, DPP4, DPYD, DSP, DUT, EBAG9, EIF1AY, ELF5, EPCAM, EPS8, EXT1, F5,
FABP1, FCGBP, FHOD3, FIS1, FKBP1B, FRZB, FST, GALNT6, GMFG, GNG4, GPA33, GPC3, GPER1, GPRC5B, GPX3, GRAMD2B, GSTO1, GTPBP8, GYPC, HAPLN1, HES1, HEY1, HMGCS2, HOXA10, HSD17B2,
HSPA8, IFITM1, IFRD2, ISG15, KCTD12, KDM5D, KLHDC8A, KRT20, L1CAM, LAMA4, LARS2, LGALS3BP, LOX, LPAR6, LRPPRC, LRRC1, LSM6, LYN, LYPD1, LYRM4, MARCKS, MDFIC, MDK, MECOM, METRN,
MMP9, MPPED2, MRPL12, MRPL15, MRPS2, MRPS33, NDUFB5, NEDD9, NELL1, NR2F2, NTRK2, NUAK1, NUPR1, NXT1, OBSL1, OLFM4, OSBPL10, OXTR, P2RX5, PACSIN2, PAN2, PCK1, PCSK1, PCSK1N, PDGFA,
PDHX, PFDN4, PHACTR2, PID1, PLA2G2A, PLAAT4, PLAT, PLEKHF2, PLIN2, PLK1, PLPPR4, PLXNA2, PMP2, PMPCB, PPARG, PPFIBP2, PRKACB, PRPF19, PRSS8, PSG5, PTCH1, PTGER4, PTGES, PTPRK, PTPRN2,
PTX3, PXMP2, RELN, RGS10, ROBO1, RPS4Y1, RRAGC, RRS1, RTN2, S100B, S100P, SCRG1, SEC14L1, SEMA4C, SEPHS2, SERPINE2, SERPINF1, SGCE, SGK1, SIDT2, SKAP2, SLC26A3, SLC27A5, SLC38A1, SLC39A14,
SLC4A4, SMYD2, SNAI2, SNCA, SNRPD2, SOX9, SPINK4, SRI, SST, ST6GALNAC5, STOM, STOML2, TFAP2A, TGFB1I1, TGFBI, THBS1, THEM6, TIMM8B, TIMM9, TIMP3, TMEM126B, TMEM176A, TMEM176B, TMEM70, TMT1A,
TNFRSF11B, TNFSF10, TOX, TRAM1, TRAPPC3, TRIB2, TRIM44, TSPAN12, TSPYL5, TXNDC9, UBE2C, UGT2B15, UGT2B17, UNC50, UXT, VAV3, VPS35, VPS51, ZFAND1, ZG16, ZNF586, ZWINT

Down-regulated or lower (246):
ABHD6, ACP6, ADAM9, ADAMTS1, ADGRL2, AHCYL1, AIDA, ALDH3A2, ANP32E, AR, ASPN, ATF3, ATP1B3, ATP6V1D, AZU1, BIN1, BLNK, BMP2, BSPRY, BTG2, BZW1, C2CD2, CALML3, CASP2, CCL20,
CCN1, CCND2, CD4, CD8B, CD9, CD99, CDC20, CDC42SE1, CDKN1A, CDKN2A, CEACAM6, CEMIP2, CES1, CFD, CKB, CKM, CLPX, COL5A2, CPA3, CRNN, CRYBG1, CSRP2, CTSB, CTSV, CUX2,
CXADR, CXCL1, CXCL2, CXCL3, CXCL5, CXCL6, CXCL8, CYBB, CYCS, CYP4B1, DDX3X, DIP2C, DIRAS3, DKK1, DNMBP, DOCK10, DPT, DPY19L1, DUOX1, DUSP1, E2F2, ECM1, EDNRA, EFHD2, EGFL6,
EGR1, EGR3, EIF2S3, EIF5, ELANE, EML1, ENAH, EPHX1, ESR1, F13A1, FAM107A, FCN3, FGG, FKBP14, FLT3, FMO2, FOSL2, FOXO1, FUCA1, G3BP1, GASK1B, GATA2, GATA6, GEM, GGCT,
GLA, GOLM1, GPM6B, GPRC5A, GSTP1, GZMB, HAT1, HGD, HGF, HIPK1, HNRNPH1, HOMER3, HSPB8, HTR2B, IGSF3, IL1RN, IL33, ITGAV, KANK2, KDM6A, KLF11, KLF6, KLHL2, KRT13, KRT6A,
KYNU, LAIR1, LAMC2, LIF, LIMCH1, LPAR2, LRIG1, LSM5, MAGEA1, MAN1A1, MAP7, MCL1, MERTK, MFAP4, MGP, MORF4L2, MSX1, MT1HL1, MT1X, MYB, MYO5C, NDRG4, NEBL, NFATC4, NR4A2,
NUP85, PALLD, PARP2, PBX1, PDE4D, PDE8B, PDZK1IP1, PER1, PFKFB3, PFN2, PGAM1, PIAS3, PLAUR, PLIN3, PLS3, PPIB, PPP1R3C, PRAME, PRKAR1A, PRKCB, PRUNE2, PSD3, PSMD5, PTGDS, PTPN2,
QDPR, RAB11A, RAB25, RARRES1, RARRES2, RASSF1, RASSF2, RBM25, RBM47, RELB, RFX5, RGS5, RHOB, RNF11, RPS6KA2, S100A11, S100A7, S100A8, S100A9, SEL1L3, SELE, SELENOP, SERINC5, SERPINB1, SERPINB2,
SFTPA2, SFTPB, SFTPC, SFTPD, SH3YL1, SHTN1, SLC1A1, SLC39A8, SMC1A, SMOX, SORD, SPOCK1, SPRR1A, SPRR1B, SPRR2B, SPRR3, SQSTM1, SRPX2, SSBP2, ST3GAL5, STC1, STUB1, TBX3, TCF4, TCL1A,
TGIF1, TIAM1, TLR4, TNFRSF10B, TNNC1, TP53I3, TPM2, TSPAN13, TTC39A, TUBB3, UBE2E3, UBE2G1, UFM1, UPF2, VLDLR, VNN1, VPREB1, ZEB2, ZNF432, ZNF589, ZYX
